Organism: Homo sapiens
Source: Enrichr library LINCS L1000 Chem Pert
Set type: genes differentially expressed after treatment with a drug or compound
Resource: https://clue.io/

Up-regulated or higher (136):
ADAM28, AHSG, AKAP17A, AKAP9, ANKRD11, ANKRD36B, AP3D1, ARG1, ARL4C, ATF3, ATP2B2, CBLB, CCL20, CD9, CDC42BPA, CDK7, CDKN1A, CHI3L1, CLC, COL2A1, CRABP1, CROCCP2, CXCL8, DDIT3, DENND1B,
DHDDS, DMBT1, DNAJB2, DNAJB9, DOCK4, DUSP4, DUSP6, EGR1, EIF1AX, ETV1, EVI2A, F13A1, F2RL1, FGFR2, FKBP1B, FOSB, FPR1, FZD5, G0S2, GAB2, GALNT3, GATA3, GDF15, GEM, GFUS,
GSAP, H3-3B, HAL, HBEGF, HDAC9, HLA-DQA1, HMGA2, HOXD1, HSPA1A, HSPA6, HSPH1, ICAM3, IDS, IER3, IGFBP1, IKBKB, INSIG1, ITPR3, JMJD6, KCTD12, KDELR3, KDM7A, KHDC4, KIF1A, KLF5,
LAMC2, LDLR, LOC399491, MAFF, MAP4K4, MAPKAPK5, MIR22HG, MMP1, MYO6, NEDD4L, NINJ2, NPAS2, NPC1, NPDC1, NPIPA1, NPIPB3, NPRL2, NR4A2, NT5E, OFD1, OSBPL3, PKD1P1, PLXNA1, POLR1D, PPP1R15A,
PRKCQ, PRSS3, PTGS2, PTK2, PTPRK, PTPRO, RABGAP1L, RAPGEF5, RELB, RGS4, SAT1, SH3YL1, SLC2A3, SLC39A4, SLC6A15, SNHG32, SPATA2L, SPRY2, SPRY4, SRPK1, STAP2, STC1, STX1A, SYNJ2, TAF1D,
TFPI2, TMEM63A, TREM1, TRPS1, TSPAN5, UFM1, UTP14A, VNN1, WIPI1, XIST, ZMIZ1

Down-regulated or lower (134):
- ACTA2 (actin alpha 2, smooth muscle)
- ADAM9 (ADAM metallopeptidase domain 9)
- AKR1B10 (aldo-keto reductase family 1 member B10)
- ALDH1A1 (aldehyde dehydrogenase 1 family member A1)
- ALDH3A1 (aldehyde dehydrogenase 3 family member A1)
- ALDH3A2 (aldehyde dehydrogenase 3 family member A2)
- ASPH (aspartate beta-hydroxylase)
- ATP1B1 (ATPase Na+/K+ transporting subunit beta 1)
- BNIP3 (BCL2 interacting protein 3)
- BST2 (bone marrow stromal cell antigen 2)
- CALR (calreticulin)
- CAV1 (caveolin 1)
- CBR3 (carbonyl reductase 3)
- CCNA2 (cyclin A2)
- CD47 (CD47 molecule)
- CD59 (CD59 molecule (CD59 blood group))
- CD99 (CD99 molecule (Xg blood group))
- CDK2 (cyclin dependent kinase 2)
- CDKN2C (cyclin dependent kinase inhibitor 2C)
- CLIC3 (CLIC family member 3)
- CLIC4 (CLIC family member 4)
- CLU (clusterin)
- CNN1 (calponin 1)
- COL4A2 (collagen type IV alpha 2 chain)
- COL5A1 (collagen type V alpha 1 chain)
- CXCL12 (C-X-C motif chemokine ligand 12)
- DDIT4 (DNA damage inducible transcript 4)
- EFEMP1 (EGF-like fibulin extracellular matrix protein 1)
- EHBP1 (EH domain binding protein 1)
- EMP2 (epithelial membrane protein 2)
- ENPP2 (ectonucleotide pyrophosphatase/phosphodiesterase 2)
- EPB41L3 (erythrocyte membrane protein band 4.1 like 3)
- FAS (Fas cell surface death receptor)
- FBLN1 (fibulin 1)
- FBLN5 (fibulin 5)
- FBN1 (fibrillin 1)
- FHL1 (four and a half LIM domains 1)
- FLNA (filamin A)
- FSTL1 (follistatin like 1)
- G6PD (glucose-6-phosphate dehydrogenase)
- GAS1 (growth arrest specific 1)
- GBP1 (guanylate binding protein 1)
- GIMAP6 (GTPase, IMAP family member 6)
- GLIPR1 (GLI pathogenesis related 1)
- GM2A (ganglioside GM2 activator)
- GOLM1 (golgi membrane protein 1)
- GSTM3 (glutathione S-transferase mu 3)
- H2AZ2 (H2A.Z variant histone 2)
- HAT1 (histone acetyltransferase 1)
- HEG1 (heart development protein with EGF like domains 1)
- HMGN3 (high mobility group nucleosomal binding domain 3)
- ID1 (inhibitor of DNA binding 1)
- ID2 (inhibitor of DNA binding 2)
- ID3 (inhibitor of DNA binding 3)
- IDH1 (isocitrate dehydrogenase (NADP(+)) 1)
- IFITM2 (interferon induced transmembrane protein 2)
- IGFBP2 (insulin like growth factor binding protein 2)
- IGFBP3 (insulin like growth factor binding protein 3)
- IGFBP5 (insulin like growth factor binding protein 5)
- JCHAIN (joining chain of multimeric IgA and IgM)
- KANK1 (KN motif and ankyrin repeat domains 1)
- KCNJ16 (potassium inwardly rectifying channel subfamily J member 16)
- KIF20A (kinesin family member 20A)
- KIF2C (kinesin family member 2C)
- KRT13 (keratin 13)
- KRT4 (keratin 4)
- KRT5 (keratin 5)
- KRT6A (keratin 6A)
- KRT6B (keratin 6B)
- KRT7 (keratin 7)
- LAMA4 (laminin subunit alpha 4)
- LAPTM4B (lysosomal protein transmembrane 4 beta)
- LGALS3BP (galectin 3 binding protein)
- LMNB1 (lamin B1)
- LMOD1 (leiomodin 1)
- LOXL1 (lysyl oxidase like 1)
- MARCKSL1 (MARCKS like 1)
- MATN2 (matrilin 2)
- MCAM (melanoma cell adhesion molecule)
- MCM3 (minichromosome maintenance complex component 3)
- MGP (matrix Gla protein)
- MGST2 (microsomal glutathione S-transferase 2)
- MYBL2 (MYB proto-oncogene like 2)
- MYCBP (MYC binding protein)
- MYL9 (myosin light chain 9)
- NAT1 (N-acetyltransferase 1)
- NNMT (nicotinamide N-methyltransferase)
- NPR3 (natriuretic peptide receptor 3)
- NQO1 (NAD(P)H quinone dehydrogenase 1)
- NREP (neuronal regeneration related protein)
- NTRK2 (neurotrophic receptor tyrosine kinase 2)
- PALLD (palladin, cytoskeletal associated protein)
- PBK (PDZ binding kinase)
- PCLAF (PCNA clamp associated factor)
- PCNA (proliferating cell nuclear antigen)
- PDGFD (platelet derived growth factor D)
- PHGDH (phosphoglycerate dehydrogenase)
- PITX1 (paired like homeodomain 1)
- PLAC8 (placenta associated 8)
- PPIC (peptidylprolyl isomerase C)
- PPP1R3C (protein phosphatase 1 regulatory subunit 3C)
- PRDX2 (peroxiredoxin 2)
- PRSS23 (serine protease 23)
- PSAT1 (phosphoserine aminotransferase 1)
- PSIP1 (PC4 and SRSF1 interacting protein 1)
- PTTG1 (PTTG1 regulator of sister chromatid separation, securin)
- PXMP2 (peroxisomal membrane protein 2)
- RGS1 (regulator of G protein signaling 1)
- RRM1 (ribonucleotide reductase catalytic subunit M1)
- RRM2 (ribonucleotide reductase regulatory subunit M2)
- S100A2 (S100 calcium binding protein A2)
- S100A4 (S100 calcium binding protein A4)
- S100A7 (S100 calcium binding protein A7)
- SCP2 (sterol carrier protein 2)
- SFN (stratifin)
- SLC7A11 (solute carrier family 7 member 11)
- SLPI (secretory leukocyte peptidase inhibitor)
- SORD (sorbitol dehydrogenase)
- STAT1 (signal transducer and activator of transcription 1)
- STMN1 (stathmin 1)
- SYNGR1 (synaptogyrin 1)
- TACSTD2 (tumor associated calcium signal transducer 2)
- TAGLN (transgelin)
- TMEM109 (transmembrane protein 109)
- TMEM14A (transmembrane protein 14A)
- TMEM255A (transmembrane protein 255A)
- TMEM47 (transmembrane protein 47)
- TP53I3 (tumor protein p53 inducible protein 3)
- TPM2 (tropomyosin 2)
- TRIM16 (tripartite motif containing 16)
- TRMT5 (tRNA methyltransferase 5)
- TYMS (thymidylate synthetase)
- UBE2S (ubiquitin conjugating enzyme E2 S)
- WNT5A (Wnt family member 5A)

Gene list: LJP006 HS578T 24H-JW-7-24-1-10
